# DPYD

Organism: Homo sapiens
Source: Enrichr library LINCS L1000 CRISPR KO Consensus Sigs
Set type: genes differentially expressed after knockdown, knockout, mutation or overexpression of the named gene
Resource: https://maayanlab.cloud/sigcom-lincs/#/Download

Up-regulated or higher (245):
ABLIM1, ACAT2, ACOX2, ADD3, AGTR1, AHCY, AKR7A3, ALCAM, ALDH4A1, ALDH5A1, ANXA3, ASCC1, ASRGL1, BAALC, BANK1, BBOX1, BCR, BIRC5, BLNK, BPHL, C1QBP, CA2, CARHSP1, CCK, CCN2,
CCNB2, CCNE2, CD19, CD200, CD52, CD72, CD79A, CD79B, CD9, CDC42, CDCA3, CEMIP, CENPF, CHMP1B, CIAO3, CIRBP, CKB, CLC, CLDN7, CLEC11A, CNTN1, COCH, COG7, COLEC11, COMP,
CRIP1, CRYBG1, CRYM, CXCL11, CXCL12, CXCL9, DCK, DCTPP1, DCXR, DHCR7, DMTF1, DNAJC15, DNTT, DPEP1, E2F5, E2F8, EAF2, EEF1A2, EEF1D, EFHD1, ELANE, EPHB4, EPS8L2, EREG, ESRP1,
EXOSC5, EZR, FABP1, FBXO21, FERMT1, FGFR3, FLNB, FOXG1, FPGS, FZD5, G3BP1, GBA3, GGH, GJA1, GMDS, GPSM2, GRB7, GRK2, GSTZ1, HACD2, HBD, HELLS, HLA-DQB1, HMGA1, HTRA1,
IARS2, ID1, ID3, IFITM1, IFRD2, IGFBP2, IL17RB, IMPDH2, ITM2C, JAG1, KBTBD11, KRT7, KRT8, KRT81, LRRC15, LSM7, LSR, LTB, LYRM4, MAP7, MEF2C, MELK, MKI67, MMP1, MMP3,
MMP9, MNAT1, MPO, MRPL15, MRPL17, MRPL23, MRPS12, MRPS16, MS4A1, MT1F, MT1G, MT1H, MT1HL1, MTA1, MYB, MYBL2, MZT2A, NABP2, NBEAL2, NDUFA7, NME4, NOP56, NOX1, NPIPB3, NPY,
NRGN, NUDT4, NUP37, NUSAP1, OAZ1, ODC1, OIP5, PADI2, PAK1, PCK1, PCNA, PDE4B, PEBP1, PIH1D1, PIN1, PKIG, PKP2, PKP3, PLEKHF2, PLIN3, PLK1, PNO1, POLR2I, POLR2L, PPP2R3C,
PRG2, PSMC3, PUF60, PWP1, QRSL1, R3HDM4, RAB11FIP3, RAB13, RAB21, RAB25, RAB4A, RAD51AP1, RAP1B, RASSF2, RBBP8, RBM3, RBM38, RCAN1, RCN1, RCN2, RELB, RFNG, RPIA, RPP40, RPS6KA1,
RRAS2, RUBCNL, S100A10, S1PR4, SCGB2A1, SET, SFPQ, SH3YL1, SIGIRR, SIRT3, SIVA1, SLC15A2, SLC1A5, SLC4A1, SLC4A4, SLC7A5, SNRPB, SORBS3, SPARC, SPINT2, SPOCK1, SPON1, SREBF1, SRSF6, STOML2,
SULF1, SV2A, TBCB, TCF4, TCL1A, TFDP1, TP53, TPM2, TPX2, TSPAN4, TUBB2A, TXNDC9, TXNL4A, UBE2C, UFM1, UGDH, UNG, USH1C, VCAM1, VPREB3

Down-regulated or lower (246):
EDEM3, CFH, TENT5A, CCL4, CDH19, SPATS2L, DOCK9, BEX1, SETBP1, CLGN, COL15A1, ABCC10, PJA1, ALDH1A3, MLLT11, APOB, CPD, IL6, PDGFD, PSMD10, ADGRL2, CPVL, ARMCX3, SYNM, TF,
IL1RN, ASS1, ANKRD17, FOXD1, LCN2, MBNL2, GPC3, PRKAR1A, PLXDC1, PLOD2, SIDT2, PDZD2, GNG11, AHCTF1, GALC, KLK11, ARID4B, AHR, CPS1, SUPV3L1, C2CD5, ANO1, NR2F1, IGFBP1, VAMP7,
CRABP1, PDZRN3, THSD7A, NOTCH2NLA, ATF3, GPNMB, CRYBG3, LAMA2, DHRS2, EPB41L3, CD93, MLPH, HSPA1A, BPIFA1, TXNIP, FAM13A, RRAGD, PIAS1, DLK1, MPPED2, CES1, MAN2A1, LIMCH1, EGR2, F13A1,
PDLIM4, RGS5, TPPP3, MAGEA12, RHOBTB3, DLC1, ADAM9, CMTR1, CLPX, TGM2, FCER1G, PTPRK, KRT19, TMEM176A, ACSL1, NMU, COL4A5, SNAI2, CD302, FAM8A1, GLA, CTSH, CASP10, RBPMS, FCGR2A,
FGG, IRS1, APOLD1, MYC, COL21A1, GALNT11, FBXL7, L1CAM, SFRP1, CADM1, MEIS2, WASL, PDE10A, VWF, MED13, TMEM176B, TRIM29, MITF, IGF2BP3, CD14, TPTE, C3, TMEM123, NID1, ZC3HAV1,
ROBO1, GABRE, G6PD, MX2, FMO2, FRY, C3AR1, FOXF2, GOLGA8H, FOXF1, DPYD, FBLN1, LAMC1, PLAT, GPX3, GULP1, ADGRL3, DUSP10, CXCL8, TCN1, FNDC3A, KLHDC10, LPXN, TRIO, TYROBP,
CDA, MPDZ, CITED1, REEP1, INPP4B, ALOX5AP, SUN1, CCL20, MFAP4, NCAM1, PRAME, IFI16, PDGFRL, IFI44, CP, UPK3B, DEFB1, LPL, SLIT2, OLFML2A, TDO2, DMXL2, PIP, EDNRA, TSC22D2,
WSB1, COL14A1, SSX1, TWIST1, UCP2, TRIB2, LGALS3BP, DROSHA, CHST2, WFDC2, STC1, PLK2, TPP2, SAMSN1, RELN, PEG10, TMEM255A, KANK2, A2M, MAGEA6, ADGRF5, PTGER4, ARHGEF3, LAMA4, AKAP13,
TCIM, HP, CD163, PIEZO2, KYNU, GNAS, PSME4, NAMPT, SLC2A6, UBE4A, GEM, TGOLN2, MSANTD2, FAXDC2, ANKS1A, MAOA, CX3CR1, MAFB, FNBP1, IL13RA2, HSPB8, RUNX3, SLC19A2, EGFL6, MAGEA1,
JAM3, MEOX2, NLGN4X, C1QA, PIP4K2A, SHOX2, ANKRD10, PELO, PAEP, ALDH1A2, MAGEA3, TBC1D9, ITGAM, NRP1, IRS2, RGS1, STAG2, AKR1C2, S100A2, LYST, NID2
